Gene set: CPC014 A549 24H-hy-11006-10.0
Species: Homo sapiens
Database: Enrichr library LINCS L1000 Chem Pert
Set type: genes differentially expressed after treatment with a drug or compound
Resource: https://clue.io/

Up-regulated or higher (67):
- FAIM (Fas apoptotic inhibitory molecule)
- USP14 (ubiquitin specific peptidase 14)
- DPT (dermatopontin)
- CRY2 (cryptochrome circadian regulator 2)
- AOX1 (aldehyde oxidase 1)
- CENPM (centromere protein M)
- CHI3L1 (chitinase 3 like 1)
- GPER1 (G protein-coupled estrogen receptor 1)
- LPCAT4 (lysophosphatidylcholine acyltransferase 4)
- CCP110 (centriolar coiled-coil protein 110)
- CD4 (CD4 molecule)
- IGFBP1 (insulin like growth factor binding protein 1)
- ARID5B (AT-rich interaction domain 5B)
- ATP2A3 (ATPase sarcoplasmic/endoplasmic reticulum Ca2+ transporting 3)
- ETF1 (eukaryotic translation termination factor 1)
- DNAJC16 (DnaJ heat shock protein family (Hsp40) member C16)
- LDB1 (LIM domain binding 1)
- APC2 (APC regulator of Wnt signaling pathway 2)
- NPY (neuropeptide Y)
- APOE (apolipoprotein E)
- BCAT2 (branched chain amino acid transaminase 2)
- WSB1 (WD repeat and SOCS box containing 1)
- CYP3A43 (cytochrome P450 family 3 subfamily A member 43)
- B4GALNT1 (beta-1,4-N-acetyl-galactosaminyltransferase 1)
- RELB (RELB proto-oncogene, NF-kB subunit)
- GNB5 (G protein subunit beta 5)
- BIRC2 (baculoviral IAP repeat containing 2)
- DNAJC15 (DnaJ heat shock protein family (Hsp40) member C15)
- ELP4 (elongator acetyltransferase complex subunit 4)
- DNM1L (dynamin 1L)
- ACOX1 (acyl-CoA oxidase 1)
- CCDC92 (coiled-coil domain containing 92)
- FRS2 (fibroblast growth factor receptor substrate 2)
- ITGB5 (integrin subunit beta 5)
- TCF12 (transcription factor 12)
- CPN2 (carboxypeptidase N subunit 2)
- CD33 (CD33 molecule)
- DCAF11 (DDB1 and CUL4 associated factor 11)
- APMAP (adipocyte plasma membrane associated protein)
- AGL (amylo-alpha-1,6-glucosidase and 4-alpha-glucanotransferase)
- LAMA2 (laminin subunit alpha 2)
- CRHR1 (corticotropin releasing hormone receptor 1)
- ZXDB (zinc finger X-linked duplicated B)
- ARL2BP (ARF like GTPase 2 binding protein)
- JAG2 (jagged canonical Notch ligand 2)
- STK10 (serine/threonine kinase 10)
- MRPL12 (mitochondrial ribosomal protein L12)
- PACSIN3 (protein kinase C and casein kinase substrate in neurons 3)
- NIPSNAP1 (nipsnap homolog 1)
- CLASP2 (cytoplasmic linker associated protein 2)
- PPP1R17 (protein phosphatase 1 regulatory subunit 17)
- GAL (galanin and GMAP prepropeptide)
- ATF4 (activating transcription factor 4)
- ATP6V0E1 (ATPase H+ transporting V0 subunit e1)
- BBIP1 (BBSome interacting protein 1)
- TMEM230 (transmembrane protein 230)
- EPHA3 (EPH receptor A3)
- TGFBR2 (transforming growth factor beta receptor 2)
- HUS1 (HUS1 checkpoint clamp component)
- ERG28 (ergosterol biosynthesis 28 homolog)
- LEPR (leptin receptor)
- CDC14B (cell division cycle 14B)
- EDNRA (endothelin receptor type A)
- ADCY2 (adenylate cyclase 2)
- ZWINT (ZW10 interacting kinetochore protein)
- ATXN2L (ataxin 2 like)
- SHTN1 (shootin 1)

Down-regulated or lower (37):
TMEM258, HDGFL3, ATXN7L1, KXD1, LAMA3, NRF1, FTSJ1, ALDOB, AURKA, BET1, NHLRC2, BCAT1, CENPC, APOOL, BRINP2, PMS2P5, ATN1, EPS8, EPS8L2, HNRNPH2, CASKIN2, ADGRB3, EPHB2, HLA-DPA1, DPP4,
BAZ2A, BEND5, PSME2, RFC2, KAZALD1, PROS1, PTK2B, ATG12, CFAP68, PMP22, NPBWR2, CTR9
